# Triiodothyronine-[13C6] hydrochloride (T3 thyronine) 53442265 human GSE29159 sample 3045

Organism: Homo sapiens
Source: Enrichr library Drug Perturbations from GEO
Set type: genes differentially expressed after treatment with a drug or compound
Resource: http://www.ncbi.nlm.nih.gov/geo/

Up-regulated or higher (332):
ARHGEF28 ADD1 XRCC5 DDX3X ACSL5 NONO UCK2 SLC13A5 NAA50 AKR1C2 LDLR AJUBA GM2A LTV1 CABLES2 ERG28 ARHGEF12 PARL ERMP1 CEBPA GAPDH HSPA1A MST1 RSPRY1 NOMO2
MIDN OSBPL9 SERPINE1 CD59 EIF1 SLC7A5 CSNK2B QNG1 SMG1P5 SLC20A2 APOE TNS4 MLXIPL DDX18 ZBTB38 PSMD7 ACSL1 RAB10 SLC40A1 NPIPB3 RCAN3 PRKAB2 ARSB SLC25A51 SEC31A
OXA1L CREB1 LAMC1 MPV17L CNOT7 C1orf115 HERPUD1 EIF3K DHFR SAT2 CS FNDC3B TIPARP NCOA4 GCNT3 CERS2 AURKB UGDH ORM1 DAD1 CSNK1D SERPIND1 GPAM HNRNPA2B1 MSL1
ZIM2 DICER1 SGK1 RFC1 KPNA2 MMD DDX1 CDC6 ZNF503 FLNB RNU5E-1 RPS15A RHOB FOXD4L4 ACTN1 GBE1 SEMA7A TRA2B RPS26 MAP3K1 LPIN1 STYX FZD4 PPP6R3 PLEKHB2
CTCF RPS4X SNORD57 CANX EIF4EBP2 NPIPB5 TUBB4B COQ10A TMEM123 POTEE NSDHL LDHA KRT8 OAT SNORD33 AKR1C3 GUSBP11 PHLDB2 LGALS8 CPPED1 TGFBI PSMB3 FGA FYN RAB11FIP4
FGG ACTG1 SEPTIN2 HMGN2 ABHD2 PDIA3P1 RELN FBXW2 TRIM33 ZC3H7A CCT8 HYAL1 SF3A3 HSPA8 TRMT112 FGB APOC1 PSAT1 SLC38A3 GNB1 HGD ACTR3 SMG1P1 TNFRSF1A RPL21P28
SDC4 ORM2 TMEM214 MED13 ACSL4 EIF3A GRN SRXN1 CCND1 PSMA1 KIF1C ELOVL5 UBD TAF15 PRKAR1A HMGCS1 ABCC6P1 SERPINC1 GLDC ENAH RPL11 PLCXD1 TNS3 EEF1G SERPINF2
RHPN2 SUPT16H GSN MALAT1 HNRNPM PEBP1 PARK7 NEDD8 BCL2L1 DLG1 HADHA RPS18 WTAP FBXO7 ATF2 DNAJB11 STOM KTN1 PPIAL4A UBE2K MRPL46 BMPR1A HEG1 VDAC3 CYP24A1
GRB7 RPS8 FUS TP53INP2 SACK1D ID2 ACSS3 GDF15 HSP90AA2P ABCC6 IL13RA1 RIMOC1 SERGEF CRIM1 CPT1A PSMC3IP GK MYL6 LEO1 ACSS2 SLC71A1 LRRC8D PNRC2 ARPC1B SGK2
TNFRSF19 C1QTNF3-AMACR UBA52 CLDN6 SAT1 TIMP3 USP17L6P HLF ILF3 ASAH1 RASSF4 PPIF RAB5C RNPS1 POLR2E STRN3 CYP1A1 DNAJB1 TNFRSF10D SLC25A15 CABLES1 HNRNPK UMPS SPRED2 HIF1A
DPP4 ATP6V0D1 ARL2BP MCL1 SCARNA17 GPX2 GLUD1 ACLY TMEM59 ZNF217 NFKBIA HNRNPD AMBP CMIP PLXNB2 CEBPB TXNRD1 TCP1 EIF5AL1 PTPRF COIL CASTOR2 TARS1 EPAS1 FASN
ATP5MG PCBP2 APOA2 GLRX5 SLC30A1 FAM120A STARD4 RAB5IF TTR B4GALT2 SAA4 SLC16A6 PGC ACSM2A LARP4 NRIP1 TUBA1B TPRA1 AFF4 NARS1 BRIX1 PTP4A1 NPC1 RPLP1 MPLKIP
PCNP ADRA2C UBA1 CDC34 ACSL3 RPL6 MRFAP1 UBB STAM A1CF HECTD1 FGFR3 APOB ABCC1 MYL12B PSMC2 BANF1 HNRNPH1 SELENOT SERPINB1 SMG1P2 ATP6V1G2-DDX39B ATP1B1 TOP2A RPL17
MAP4K3 ZFAND2A RPL38 SLC6A11 C3 HEXIM1 LGMN

Down-regulated or lower (268):
A2M, ABAT, ABCD3, ACTB, ACTR2, ADAM9, ADGRA3, ADGRG6, ADH5, AFP, AGAP12P, AGPS, AK4, AKIRIN1, AKR1B10, ALCAM, ALDH18A1, ALDH7A1, ANKRD1, ANP32AP1, ANXA5, AP2B1, AP3D1, APOH, ARHGAP12,
ARHGAP18, ARL5A, ARL5B, ARPC3, ASH2L, ATIC, ATP5F1C, BAMBI, C11orf58, CALM3, CAPRIN1, CCN2, CCNB1, CCNYL1, CCT2, CCT4, CD164, CDH2, CDK2AP1, CDK6, CDR2, CEMIP, CEMIP2, CFAP20, CHCHD2,
CLU, CNBP, CNP, COMT, COPB1, COPB2, CTNND1, CXADR, DDX21, DHCR24, DSC2, DSP, DUSP6, DYNLL2, ECH1, ECT2, EIF2S3, EIF3I, EIF3J, ELF1, ELL2, ELOVL2, EML4, ENC1, ENO1,
EPCAM, EPS8, ERBB3, ERH, F2RL1, FABP1, FAM169A, FAM91A1, FDFT1, FOLH1, FOXO3B, FTH1, FTL, GDI2, GFPT1, GLRX3, GLUL, GMNN, GNPAT, GPC3, GSPT1, H2AC21, H2AC4, H3-5, H3C13,
H3C2, H4C2, HK2, HMGCR, HNRNPA1P10, HNRNPA1P6, HNRNPDL, HSD17B11, HSD17B12, HSP90AB1, HSPA1B, HSPA9, HSPD1, ID3, IDH1, IGFBP1, IL17RB, INSIG2, ITGA2, ITGA6, ITGAV, ITIH2, JAG1, KIF5B, KPNB1,
KRT19, LAMB1, LOC100130331, LOC729080, LRPPRC, LRRC59, LYPLA2, LYZ, MAGED1, MAN1A1, MAT2A, MATN3, MCCC2, MCFD2, MDK, MET, MGME1, MIR622, MIXL1, MRPL50, MT1G, MT2A, MYC, NACA, NAP1L1,
NDC1, NDUFS5, NECTIN3, NFYA, NPM1, NQO1, NUDT4, OAZ1, ODC1, OSBPL10, OSTC, P4HB, PCYT1B, PCYT2, PDIA3, PEG10, PGD, PGM3, PHB1, PLK1, PLLP, PLPP3, PMS2P2, PPA1, PPP2CA,
PRDX3, PRDX6, PSMA6, PSMB5, PUM2, RARS2, RBBP4, RBM12, RN7SK, RN7SL1, RNA18S5, RNA28S5, ROBO1, ROCK2, RPL13AP20, RPL13AP5, RPL3, RPS14, RPS20, RPS3, RPS4Y1, RPS6KA3, RPS9, RRBP1, S100A10,
SCGN, SEC23IP, SELENOP, SERPINA1, SERPINA7, SH3BGRL2, SH3D19, SLC1A4, SLC25A10, SLC2A1, SLC2A2, SLC2A3, SLC38A1, SLC38A2, SLC39A14, SLC6A14, SLC7A11, SMARCA1, SNORD116-20, SNRNP70, SNRPB2, SOS1, SPATS2L, SPHK1, SPP1,
SPRY4, SPTBN1, SPTLC3, SSB, ST13P5, STARD7, TARDBP, TENT5A, TGFBR2, TGFBR3, THBS1, TJP2, TM4SF1, TM9SF2, TMBIM1, TMC7, TMED2, TMED5, TMEM45B, TOX3, TRAM1, TRAM2, TRIM24, TSPAN3, TUBA1C,
TUFM, TWF1, TXN, TXNIP, TXNL4A, UBE2Z, UGT2B10, UGT2B28, UQCRC1, UQCRC2, VPS35, VSNL1, XPO1, YBX1, YWHAE, YWHAQ, ZNF765, ZNF813

Study: GSE29159
